Organism: Homo sapiens
Source: Harmonizome dataset Tahoe Therapeutics Tahoe 100M Perturbation Atlas
Set type: drug perturbation
Association: gene-drug perturbation associations by differential expression of gene following drug perturbation
Measurement: gene expression by RNA-seq

Increased expression (100):
ABCA1, KCNMA1, TRIO, AKAP12, SPTBN1, HSPA5, PODXL, CANX, BHLHE40, DST, CALR, APP, SERPINE1, COL3A1, LOXL2, FBN1, GBE1, MYOF, AKT3, FNDC3B, AUTS2, ATP13A3, THBS2, SEPTIN9, HNRNPA2B1,
MYH9, NAV2, ZEB1, MSI2, RUNX1, KLF7, MDM2, TNFRSF10B, KDM3A, DLG1, SLC39A11, HNRNPU, GPC6, COL5A2, ENO1, AFF4, SPTAN1, ELL2, FSTL1, MXI1, CD109, MACF1, PRELID2, PKM, ZNF292,
BNIP3L, SCD, ITGB1, HSP90AB1, AFDN, CDH13, ERRFI1, TMSB4X, SOD2, ANKRD11, SQSTM1, PICALM, FLNB, OGA, FMNL2, SLC5A3, GOLGA4, COL6A2, INSIG2, YWHAG, DIP2C, LDHA, P4HA1, COL5A1, TNIP1,
TNKS, DSPP, MMP12, YEATS2, HIVEP2, APBB2, HELZ, YWHAE, LAMC1, FAM107B, IGF2R, P4HA2, DSCAM, SLC22A23, WSB1, TTC3, OPTN, SDK1, MPRIP, DENND5A, ESYT2, CYLD, PGK1, SH3BP5, MBNL2

Decreased expression (100):
- GAPDH (glyceraldehyde-3-phosphate dehydrogenase)
- VIM (vimentin)
- IGFBP3 (insulin like growth factor binding protein 3)
- TMSB10 (thymosin beta 10)
- MYADM (myeloid associated differentiation marker)
- SPARC (secreted protein acidic and cysteine rich)
- MAP1B (microtubule associated protein 1B)
- MT2A (metallothionein 2A)
- RSAD2 (radical S-adenosyl methionine domain containing 2)
- MX2 (MX dynamin like GTPase 2)
- B2M (beta-2-microglobulin)
- S100A10 (S100 calcium binding protein A10)
- TIMP2 (TIMP metallopeptidase inhibitor 2)
- POTEF (POTE ankyrin domain family member F)
- IFITM3 (interferon induced transmembrane protein 3)
- DKK1 (dickkopf Wnt signaling pathway inhibitor 1)
- HLA-B (major histocompatibility complex, class I, B)
- SUCNR1 (succinate receptor 1)
- PFN1 (profilin 1)
- S100A6 (S100 calcium binding protein A6)
- IFIT2 (interferon induced protein with tetratricopeptide repeats 2)
- LY6E (lymphocyte antigen 6 family member E)
- SMIM44 (small integral membrane protein 44)
- PLAT (plasminogen activator, tissue type)
- HSPB1 (heat shock protein family B (small) member 1)
- LOC112694756 (uncharaterized LOC112694756)
- DIRAS3 (DIRAS family GTPase 3)
- COL8A1 (collagen type VIII alpha 1 chain)
- PHLDA1 (pleckstrin homology like domain family A member 1)
- RPL28 (ribosomal protein L28)
- P4HB (prolyl 4-hydroxylase subunit beta)
- ADAMTS6 (ADAM metallopeptidase with thrombospondin type 1 motif 6)
- TUBB4B (tubulin beta 4B class IVb)
- CYB5R3 (cytochrome b5 reductase 3)
- BSG (basigin (Ok blood group))
- HLA-C (major histocompatibility complex, class I, C)
- GNAS (GNAS complex locus)
- DCLK2 (doublecortin like kinase 2)
- IFITM1 (interferon induced transmembrane protein 1)
- FTL (ferritin light chain)
- CKAP4 (cytoskeleton associated protein 4)
- TOP2A (DNA topoisomerase II alpha)
- NDRG1 (N-myc downstream regulated 1)
- TAPBP (TAP binding protein)
- PPDPF (pancreatic progenitor cell differentiation and proliferation factor)
- RPS15 (ribosomal protein S15)
- HELZ2 (helicase with zinc finger 2)
- ZC3HAV1 (zinc finger CCCH-type containing, antiviral 1)
- POLR2A (RNA polymerase II subunit A)
- BLZF1 (basic leucine zipper nuclear factor 1)
- GNB4 (G protein subunit beta 4)
- WBP2 (WW domain binding protein 2)
- ISG15 (ISG15 ubiquitin like modifier)
- WARS1 (tryptophanyl-tRNA synthetase 1)
- RIGI (RNA sensor RIG-I)
- PDIA3 (protein disulfide isomerase family A member 3)
- LGALS3BP (galectin 3 binding protein)
- MEIS2 (Meis homeobox 2)
- NFKBIZ (NFKB inhibitor zeta)
- MARCKS (myristoylated alanine rich protein kinase C substrate)
- NPR2 (natriuretic peptide receptor 2)
- RTN4 (reticulon 4)
- S100A11 (S100 calcium binding protein A11)
- VKORC1 (vitamin K epoxide reductase complex subunit 1)
- H3-3B (H3.3 histone B)
- LGALS1 (galectin 1)
- ATP5F1B (ATP synthase F1 subunit beta)
- SMC4 (structural maintenance of chromosomes 4)
- SLC38A1 (solute carrier family 38 member 1)
- ZNF609 (zinc finger protein 609)
- KIF18B (kinesin family member 18B)
- S100A9 (S100 calcium binding protein A9)
- CD44 (CD44 molecule (IN blood group))
- KIF2A (kinesin family member 2A)
- LAMA5 (laminin subunit alpha 5)
- BMPR2 (bone morphogenetic protein receptor type 2)
- ACTG1 (actin gamma 1)
- COLGALT1 (collagen beta(1-O)galactosyltransferase 1)
- CCND1 (cyclin D1)
- CSTB (cystatin B)
- AGRN (agrin)
- DSTN (destrin, actin depolymerizing factor)
- PMP22 (peripheral myelin protein 22)
- DEPP1 (DEPP autophagy regulator 1)
- DDX60L (DExD/H-box 60 like)
- ZFP36L1 (ZFP36 like 1 zinc finger CCCH-type)
- PTPN14 (protein tyrosine phosphatase non-receptor type 14)
- SEPTIN7 (septin 7)
- ID1 (inhibitor of DNA binding 1)
- ARPC2 (actin related protein 2/3 complex subunit 2)
- SAMHD1 (SAM and HD domain containing deoxynucleoside triphosphate triphosphohydrolase 1)
- GSE1 (Gse1 coiled-coil protein)
- KCNQ5 (potassium voltage-gated channel subfamily Q member 5)
- ECM1 (extracellular matrix protein 1)
- ASPM (assembly factor for spindle microtubules)
- C6orf62 (chromosome 6 open reading frame 62)
- CAPNS1 (calpain small subunit 1)
- ARL4C (ARF like GTPase 4C)
- UBE2R2 (ubiquitin conjugating enzyme E2 R2)
- IQCJ-SCHIP1 (IQCJ-SCHIP1 readthrough)

Gene set: Mozavaptan_A-172
Mozavaptan perturbation in A-172 cell line (Tahoe Therapeutics)
